Organism: Homo sapiens
Source: Harmonizome dataset LINCS L1000 CMAP Chemical Perturbation Consensus Signatures
Set type: small molecule perturbation
Association: gene-small molecule associations by differential expression of gene following small molecule perturbation
Measurement: gene expression by L1000 assay

Increased expression (168):
LYRM1, SOD2, ZNF785, MAP3K7, HFE, CXCL8, PPIA, ADD3, CXCL2, CXCL5, PPIE, CERK, GNG11, ZNF467, NACA4P, ANGPTL2, CXCL3, CCN6, HCCS, GALNT1, S100A13, CEP63, CREBL2, PDIA2, SRPK2,
IL1B, YPEL5, TWF1, TRAPPC3, PHF1, IL7, ENOX2, FPR1, IFT20, TMX4, TFDP2, EYA1, SPATA6, PYROXD1, ATPAF2, DUT, PFDN5, CRTAP, OFD1, CX3CL1, COX11, TBC1D15, RPS18, GYG1, LYRM9,
ABHD14A, JUND, RNPS1, HOXC5, ZNF140, AKR7A2, CHKB, IL11RA, FNTA, PKDREJ, COMMD8, GALNT12, NXT2, ABHD10, RAB29, TASP1, NDN, TRMT2B, MEIS2, PEX14, TM4SF20, BMERB1, SSX1, SPSB3, TRMT5,
IL6, CRYM, TOR3A, RHOQ, SNX3, IDS, FBXL15, RPL23AP7, AGA, GALC, PITX2, LARP6, OARD1, TUBA1A, VPS50, FRG1, RAB28, MED27, RAB33A, BCL2A1, IRAK4, BTBD7, UPK1A, ADAMTS2, RPL23A,
MAN1B1, PPP2R3C, PENK, PKIG, LRRC49, RNF13, CTSF, CXCL1, PDCL, MAP2K6, OSTM1, MAN2A2, ARSB, VAMP4, CCSER2, STX18, DYNC1I1, RNF170, RRAGC, TUBB4A, SNAPC1, ATG101, MDK, RPS23, DES,
QTMAN, S100A8, NBAS, CFAP45, SPX, GLB1L, DDX43, HUS1, DERL2, ERLIN1, HMGCL, FZD10, RYBP, SIX2, FTH1, DNALI1, ROM1, MED21, STAT4, VDAC3, CIRBP, FKBP14, VSIG10, PDSS2, B4GALT4,
EIF2D, ARB2A, MANSC1, SYNM, DGLUCY, PSPH, SOBP, ECEL1, WFDC1, RRAGD, IFT56, PROX1, PLTP, SLC10A3, RSPH14, MMP9, AIRIM, METTL9

Decreased expression (207):
NME1, ITGB5, GNAS, CCT3, MTHFD1, TARS1, GNG5, NUTF2, TUBG1, CCT8, PRMT5, PARD3, VDAC1, TUBB2A, VDAC2, LARP1, ZXDB, LINC03124, TCP1, ASAP1, EXT1, SMG5, STT3A, LOC202181, SRM,
BTBD18, RPN2, CDT1, SLC7A1, SDHB, ATP1A1, OAS3, CAD, IPO7, ADH1B, OXTR, MCM4, PRKDC, COPS8, HBS1L, LRRC59, NPM1, RPAP1, SNRPF, ATP5PD, PPP1R13L, CDR2L, HSPA9, CDKN1A, PRDX1,
CKAP5, SHMT1, MCM3, COPS7B, CSNK2A1, ANAPC1, COPG1, HNRNPL, OXA1L, ZNF208, IL3, USP18, CA2, CERS2, RASGRP3, THAP4, HNRNPC, MCM3AP, PARVA, ANXA5, STK25, IARS1, PAICS, ITGA3, TRIP10,
XRCC5, FAM120A, PRDX6, RAB3B, CTNNA1, STK24, SEC14L1, RPL18, HMGA1, FANCL, AZGP1, IMMT, VANGL1, UBR5, HNRNPAB, IARS2, MYO1B, GLUD2, GFRA1, NUP188, MYH9, RPS20, SLIRP, BLMH, PFDN2,
ELOVL2, PLPPR2, SRSF1, RPS2, HUWE1, MTARC2, PSMB5, HIGD2A, OR7C1, GPC1, CASR, RPLP2, SH2D3A, METAP2, TRAK1, PDZK1, SEPTIN11, TCOF1, ZNF337, PPM1G, YWHAZ, MDN1, MCM10, DIAPH1, DNMT3B,
PORCN, MBOAT7, OGG1, SLC16A1, ENO1, IRF8, PPP1R14B, PSME3, KCNA3, NUP62, FLNB, TMED9, TRIM5, SYNGR2, RPL5, CBL, CLIC4, HNRNPF, XPO7, GGA3, TRAM2, RNPEP, NTSR2, CD70, POLR2K,
MDH2, CUL4A, CEPT1, NCBP1, CANX, KIAA1549L, TBC1D29P, NDUFA10, YBX1, JPT2, NDUFS1, ANXA2P2, PASK, ATAD2, PSMD1, PRKY, P4HB, NT5DC3, MRPS12, EPOR, TRIM22, ATP5PF, APLP2, HSP90B2P, IGFBP7,
SHFL, PEA15, RHBDF2, SAE1, FABP4, STARD13, PRCC, SPTBN5, ATIC, TPP2, NUCLEOLIN, GSPT1, SH3BP4, CFAP44, CACNA1C, SPARC, SEPTIN2, HSPD1, RBCK1, GLOD4, SLC1A1, HNRNPU, ZFY, NDUFS8, TEAD3,
DHX9, SUPT16H, SPTBN1, CD27, IKZF3, IMPDH2, KPNB1

Gene set: BRD-K56801250
